# BRD-K13094524_PFI-1_HT29_24_h_1.11_um

Organism: Homo sapiens
Source: Harmonizome dataset LINCS L1000 CMAP Signatures of Differentially Expressed Genes for Small Molecules
Set type: small molecule perturbation
Association: gene-small molecule associations by differential expression of gene following small molecule perturbation
Measurement: gene expression by L1000 assay

Increased expression (44):
- 1060P11.3
- ALDOC (aldolase, fructose-bisphosphate C)
- ARG2 (arginase 2)
- ASPN (asporin)
- CCN2 (cellular communication network factor 2)
- CCNA1 (cyclin A1)
- CHGB (chromogranin B)
- COMP (cartilage oligomeric matrix protein)
- CP (ceruloplasmin)
- CPNE1 (copine 1)
- CTSK (cathepsin K)
- CXCL14 (C-X-C motif chemokine ligand 14)
- DCN (decorin)
- DEFB1 (defensin beta 1)
- DUSP10 (dual specificity phosphatase 10)
- EPHA3 (EPH receptor A3)
- F13A1 (coagulation factor XIII A chain)
- GNAI2 (G protein subunit alpha i2)
- GNG11 (G protein subunit gamma 11)
- GSN (gelsolin)
- HDGFL3 (HDGF like 3)
- HOOK2 (hook microtubule tethering protein 2)
- INSR (insulin receptor)
- MMP11 (matrix metallopeptidase 11)
- MXRA7 (matrix remodeling associated 7)
- NPIPB3 (nuclear pore complex interacting protein family member B3)
- NTS (neurotensin)
- PIH1D1 (PIH1 domain containing 1)
- PNMA8A (PNMA family member 8A)
- PRAME (PRAME nuclear receptor transcriptional regulator)
- PTGDS (prostaglandin D2 synthase)
- SCAND1 (SCAN domain containing 1)
- SELENOP (selenoprotein P)
- SERPINA5 (serpin family A member 5)
- SFRP4 (secreted frizzled related protein 4)
- SNAI2 (snail family transcriptional repressor 2)
- SQSTM1 (sequestosome 1)
- STXBP1 (syntaxin binding protein 1)
- TCEAL9 (transcription elongation factor A like 9)
- TCTN1 (tectonic family member 1)
- TFAP2A (transcription factor AP-2 alpha)
- TFPI2 (tissue factor pathway inhibitor 2)
- TOX3 (TOX high mobility group box family member 3)
- WASHC4 (WASH complex subunit 4)

Decreased expression (33):
FGFR3, SPRED2, VEGFA, GLUL, PLOD2, FHL1, TNFAIP6, MAOA, IL6ST, CREB1, RAD23B, CLC, CCDC86, KLF4, AQP3, SYBU, RGS2, COL9A3, BCAT1, TNFRSF11B, DEPTOR, CAV1, CYB5A, HCAR3, SLC27A2,
PXMP2, BDH1, ATG3, TNFRSF17, PTPRK, SELENBP1, SORBS2, SLC1A3
